Set: Sunitinib_NCI-H23
Species: Homo sapiens
Database: Harmonizome dataset Tahoe Therapeutics Tahoe 100M Perturbation Atlas
Description: Sunitinib perturbation in NCI-H23 cell line (Tahoe Therapeutics)
Set type: drug perturbation
Association: gene-drug perturbation associations by differential expression of gene following drug perturbation
Measurement: gene expression by RNA-seq

Increased expression (100):
SLC2A3, GRAMD1B, AKAP12, RTN4, TOP2A, ERRFI1, POLR2A, XPO1, TXNRD1, LATS2, CCNL1, PABPC1, KPNA4, POTEF, VMP1, BNIP3L, KDM2A, IGF2BP3, PKM, NCAPD2, DARS1, MKI67, ARPC2, MAP3K14, COPA,
PGK1, EIF4A1, PFKP, MSN, STAT3, KIF2C, PITPNC1, SPAG9, CKAP5, NAMPT, AVL9, PHLDA1, CHD1L, XPO6, KIF18B, ZNF292, PRPF8, ERO1A, KDM6B, CAPZA1, GPSM2, WASF2, TPX2, CTTNBP2NL, ACTR2,
SMC4, FAM13A, EIF4B, SGO2, RNF169, PPME1, RAB6A, MSH6, UBC, ATL2, RNMT, GATAD2B, UBA6, TPM3, SINHCAF, ATP11A, PLIN3, TRPC4AP, RAI1, ZYX, TM4SF1, GORASP2, CDCP1, KMT2D, USP36,
KIF4A, PIAS2, KTN1, KIF11, RASA2, ANKRD36, UAP1, PLS3, ARID2, TMEM165, RFX7, PER1, HOOK2, BASP1, RECQL, CSNK1A1, YBX3, BRWD3, EPAS1, MEF2D, NUP58, MORF4L2, P4HB, TMBIM6, CD164

Decreased expression (100):
NAP1L1, HSPA5, ITPR2, RPL37, RPL26, PDE4D, RPL37A, RPS3, RPL23, THSD4, IMMP2L, EIF4G3, AEBP2, FBXO11, RPS8, TMSB10, INTS6, HNRNPA2B1, NPM1, TAS2R14, WNT2B, SHANK2, RPL12, VIM, RPLP1,
RPS12, TFPI2, ZBTB20, TPT1, FNDC3B, EIF2AK2, SET, PTPRN2, RPS27A, RPL9, WWOX, RIMS2, RNF213, RACK1, NIPBL, PTMA, AFF3, DENND5B, VCL, RPL11, HSP90AA1, EXOC4, EXT1, RPL5, SUPT3H,
PRH1, HSP90B1, RBM39, GPHN, RPL36, NACA, MTHFD1L, PHF3, DNAJC5, PCNX1, RPL17-C18orf32, RPS19, ZSWIM6, PRELID2, RPL19, PDLIM5, ANKRD11, DST, CDK13, RAD51B, NCOA7, GPATCH2L, NF1, GNB1, SCD,
AHNAK, RPL34, MYL12A, SQSTM1, ZFAND3, GOLGB1, DNAH14, RPS17, PARP14, ANKRD12, TNRC6B, GBE1, RYK, LPP, CUX1, ATG7, RYR3, NABP1, STAT1, ASH1L, SEM1, PDE10A, REL, PTPRF, RPS10
